benzathine
Homo sapiens, Harmonizome dataset LINCS L1000 CMAP Chemical Perturbation Consensus Signatures

Set type: small molecule perturbation
Association: gene-small molecule associations by differential expression of gene following small molecule perturbation
Measurement: gene expression by L1000 assay

Increased expression (6):
ZMYM2, SIRT3, PLIN4, CD81, LMO3, RBM34

Decreased expression (8):
- TOMM34 (translocase of outer mitochondrial membrane 34)
- NPEPL1 (aminopeptidase like 1)
- EPHB2 (EPH receptor B2)
- TBC1D31 (TBC1 domain family member 31)
- GNAT1 (G protein subunit alpha transducin 1)
- USP6NL (USP6 N-terminal like)
- HMG20B (high mobility group 20B)
- RPAP2 (RNA polymerase II associated protein 2)
